Organism: Homo sapiens
Source: Enrichr library Drug Perturbations from GEO
Set type: genes differentially expressed after treatment with a drug or compound
Resource: http://www.ncbi.nlm.nih.gov/geo/

Up-regulated or higher (245):
TPT1, NOL7, RPL7A, RPS25, PPIA, PSMA6, S100P, MAPK6, RPL17, CCT3, INA, RPS6, RPS19, DDX21, FTL, AKAP12, SNHG32, ATIC, DARS1, CYCS, APOC1, RPL8, RPL28, EEF1D, MORF4L2,
EIF3E, RPL32, IMPDH2, KRT10, PHB2, YARS1, XBP1, SEPHS2, PSAT1, COX6A1, RPS3A, NPM3, RPSA, MKNK2, PTGES3, RPS15, NPM1, UBB, TIPIN, FTH1, RHOB, MTHFD2, EEF2, ZNF146, POLR3E,
GPI, HMOX1, SARS1, MTIF2, RPL10A, DKC1, PFKP, RPL15, EIF3D, EEF1A1P9, SET, RPS17, MYC, DAP3, PYGB, SF3B2, RPL24, PSMD14, HAX1, RCN1, TMEM147, UBE2S, DIMT1, RPS14P3, SLC39A14,
THAP12, IARS1, RPL19, NARS1, RPL35, DUSP1, RPS20, MXRA7, ODC1, C11orf58, UPF3B, RPS12, RPS29, CSGALNACT1, MMADHC, MICU2, SLC25A3, RPL34, SLC38A1, GTPBP4, TXNRD1, TRIB3, CCT4, PKD1P1, PTMAP5,
EEF1A1, RPL13, NFE2L1, RPL30, RPL4, CSNK1A1, EIF1, CEBPG, HSPA9, RPL36, EIF6, JTB, DUSP5, RPL5, EIF4EBP1, CTNNAL1, DDX10, EREG, EIF3A, KCMF1, ATF4, RPS5, XAGE1B, EIF2S2, KPNB1,
RPF1, RPL9, RBCK1, CYC1, NOLC1, TXN, EDF1, E2F6, EIF3H, RPL18AP3, RPS4X, RPS27, EIF4A2, NDUFAB1, RPS18, SIRT1, RPLP0, EMG1, RPS3, CEBPB, RPS24, EEF1G, PSMA1, RPL13A, IRAK1,
RPLP1, NOP53, RPS7, RPLP2, CCT5, SNHG17, SMOX, NAP1L1, MRPL42, FTH1P5, ATF3, SFN, ANP32B, GFPT1, NUPR1, LRPPRC, CTPS1, RPS15A, UBA52, ZFR, RPL27A, VRK2, FAU, HINT1, ZNF302,
NGRN, PSMB7, CNBP, LARP1, WWC3, NPIPA1, RPL23, NACA, CARS1, NSA2, RPS2, DDIT4, GCLM, RPL23A, UBC, PABPC3, TASOR2, RIOX2, SLC3A2, RPL29, SQSTM1, NIT2, EIF5, RPL27, RAN,
EPRS1, RPS16, RPL12, ASNS, TXNL1, PCK2, GARS1, MARS1, NIBAN1, CCNB1IP1, TRIM16, NME1-NME2, TARS1, STRAP, RSL24D1, RNPS1, EIF3M, AARS1, RPL37, TSG101, RPS11, KRT81, PABPC1, GTF3A, MLPH,
ISCU, RPLP0P6, PFDN2, NOP56, UBA2, IFRD1, RPL3, XPOT, CLIP1, PSMD7, KARS1, UCHL1, RPL41, MRPL3, RACK1, METTL5, TCEA1, TDP2, RPL36A, EEF1B2

Down-regulated or lower (355):
ATP5MF, ARL6IP5, SUMO4, CYB5R3, CBX1, SCD, KPNA2, HSD17B11, COA3, DDX46, OPN3, BEX3, PRSS23, STRA13, ETFA, MSMO1, GMNN, KRT18, IGFBP4, NPTX1, PBK, HMGB2, PGK1, LAPTM4A, FZD2,
ACLY, CCNB1, JPT1, GCSHP5, HADHB, RPN2, AGR2, PKM, DPM1, NPTN, RPL10, DDOST, TSPAN3, NDUFB6, ARPC3, NDUFB4, HNRNPA2B1, IGFBP7, ALDOA, PGRMC1, MSN, LASP1, GNG11, TMSB10, TIMM8B,
ANXA1, TUBB3, ACTN1, ATP1B1, TOP2A, MALL, TAX1BP3, ALDH3A1, H2BC12, CEMIP2, MMD, LGALS1, MT1H, PDCL3P4, CIB1, S100A10, GJA1, PON2, PBX1, H2AZ1, B2M, CAPZA2, AOPEP, GTF2IP1, SLC25A24,
CAPN2, UGDH, CDK1, TMEM14A, XPO1, CD63, HACD2, CCNG1, SAC3D1, MLEC, MIR21, CCND3, MARCKSL1, FLNA, JUP, CLIC1, GNG12, ANXA4, ARL6IP1, RPA3, CD24, PRDX3, HSPA2, LBH, CAMK2N1,
MT2A, SDCBP, IER5, RHOC, ABCD3, CRYZ, SNRPG, CDC50A, FBN2, ANXA3, UBA1, PGD, CAV2, PEG10, ITGAV, MGST3, PRDX1, GINS2, SEC11A, EID1, SRSF9, INSL4, ARPC2, ORMDL2, TP53I3,
GPX2, HSPA1B, ASPM, SRP9, UQCR10, RACGAP1, PFKFB3, SUMO2, PDIA3, NPC2, CALM1, SPTSSA, PLOD2, UBL5, PALLD, DAD1, LOC100507328, NACA4P, NTS, PEBP1, CAPZA1, NEDD8, SNRPA1, TAGLN2, HIGD1A,
TCEAL9, MPC2, GINS1, PSAP, HMGN3, ACTN4, TUBA1A, MAGED1, RPS27L, SH3BGRL, ID1, RTN4, HNRNPA1L2, ATP5PF, NDUFA1, ABCG2, QARS, RRM2, CS, YWHAQ, NDUFV2, DSP, ANXA11, NDUFB1, ATP1B3,
ZWINT, MYOF, WDR11, PPP3CA, MYL12B, CTNNB1, S100A6, H3P6, TRAM1, RBBP7, S100A4, CYB5A, POLR2L, TSPAN13, PRC1, RAB11A, PCNA, AMIGO2, RECQL, S100A11, HPRT1, CDK2AP1, CYP24A1, PCLAF, NACC2,
DHFR, SARAF, DDX5, ST3GAL5, SHCBP1, G6PD, SCP2, HNRNPA1P10, GGH, RBM47, ALDH1A1, MLLT11, MORF4, CALR, TUBG1, MDH1, ALCAM, FDFT1, SRSF3, LAMB1, AKR1B1, ATP5F1C, DSTN, TPM1, DSG2,
HSPB1, PFN1, INAVA, ATP5F1E, LBR, HSP90B1, GNG10, AHCYL1, CAVIN1, MTUS1, COL5A2, ARPC1B, LAPTM4B, HSP90AB1, DKK1, SEC61B, TUBA4A, LAMA5, ATP1A1, SPDL1, PPIB, SRP14, CAP1, CUTA, PERP,
CKS2, SPINT2, TFPI2, B4GALT5, AHSA1, LUC7L3, VCL, MT1HL1, ACTB, FN1, SLC26A2, DBI, PMEPA1, CYB5B, PDXK, DDB1, COX7B, VOPP1, KRT8, CD99, HSPE1, ITM2B, C5, OAT, CETN2,
PDIA6, NDUFB3, DYNLT1, GALNT1, UQCRC2, HIF1A, U2AF1, FSTL1, NUCKS1, ATP5MC1, CYFIP1, AP3S1, SERPINE2, VDAC1, KTN1, CAV1, ACSL3, SELENOF, NNMT, TUBB, TMA7, FABP5, UGP2, SEC23A, MAD2L1,
ATP5F1A, LDHA, FAT1, PDIA4, ATP5MG, LAMTOR5, SNRPD3, ATP5ME, ENO1, PGAM1, HPCAL1, TNFRSF1A, RAB5IF, TBCA, ANP32E, ACTR3, TUBB4B, KIF11, DLGAP5, C5orf15, ANXA2P2, MYL6, LACTB2, VDAC3, LOC728825,
YWHAZ, CLU, GLRX, YWHAB, AP2S1, SPP1, MYH10, PROCR, MANF, TGFBI, PTTG1, ARPC5, ATP2A2, POP5, RARS1, MPRIP, AKR1C3, GGCT, TKT, TMSB4X, TK1, HSPA1A, ATP5F1B, SAT1, UBE2E3,
PLS3, ORC6, ADAM9, HPGD, MT1X

Gene list: lung cancer DB00928 human GSE29077 sample 2535
Study: GSE29077
